Gene set: Znf599 Coordinately Envelope Sun4 GSE76129 1
Species: Homo sapiens
Database: Enrichr library RNAseq Automatic GEO Signatures Human
Study: GSE76129
Set type: genes differentially expressed between conditions of a GEO RNA-seq study

Up-regulated or higher (250):
AC009967.3, AC011043.1, AC073065.3, AC074019.2, ACSL6, ADAMTS4, ADCY2, ADORA2B, ADRA1A, AHNAK2, AKT3, AL354828.1, ALDH2, ALPK2, ANGPT2, ANKRD9, APOBEC3A, ARMC9, ARNT2, ASPA, ATCAY, BACE2, BCL2L15, C1RL, C2orf92,
C3, CAMK1G, CAPS, CBR3, CCDC24, CD22, CD3G, CDH13, CDH7, CDKN1A, CFAP251, CFAP97D1, CFB, CFI, CGA, CIMIP2A, CLCN2, CLCN4, CNKSR3, COMP, CPT1A, CREG2, CRIP2, CRK, CRYBA1,
CRYBG1, CSF2RA, CT45A10, CT45A5, CTB-50L17.10, CTC-281F24.3, CTD-2192J16.20, CXCL16, CYB5D2, CYP1A2, CYP27C1, CYP4F8, CYP4V2, DDB2, DGKZ, DNAAF1, DNAJC12, DOC2A, DPYSL5, EFHB, EIF1AY, ELAPOR1, EMC3-AS1, EXD1, F2RL1,
F2RL2, FADS1, FAM153CP, FBXO6, FCRL2, FIBCD1, FOLR1, FRRS1L, GALC, GGT6, GIGYF2, GPR82, GTF2IRD2, GTF2IRD2B, GYG2, H2BC26, H4C14, HAMP, HLA-B, HLA-C, HNRNPA1P54, HPSE2, HSD17B13, HSPB8, IAPP,
ID2, IFI16, IFI44, IFI6, IGF1, IKZF3, IL11, IL20RB, JAK3, KCNE3, KCNK3, KDM4B, KIAA0319, KIAA0513, KIAA1217, KIAA2012, KIF6, KLF12, KLK10, KLK11, KYNU, LAIR1, LDAF1, LPO, LRMDA,
LRP12, LRRC37A7P, LRRC74B, LRRC74BNL, LRRFIP1, LURAP1L, LXN, LYZ, MAGED1, MAGI2, MAN1C1, MARVELD3, MBD5, MCAM, MCF2L2, MED18, METTL25B, MME, MNT, MOCOS, MPP4, MRPS17P1, MSANTD3-TMEFF1, MYO18A, NDRG2,
NEBL, NEGR1, NLRP12, NPFFR1, OAZ3, P4HA3, PACS2, PAG1, PCSK1, PDE11A, PDGFRL, PHLPP1, PIK3R2, PKD1L2, PKN1, PLEKHA5, POLD4, PPP1R3B, PROS1, PRR14L, PTGIS, PTPRR, PYGL, PZP, RASA4,
RASGRP3, RBMS3, RGPD1, RIMS2, RP11-229P13.2, RP11-288E14.2, RP11-29H23.5, RP11-2C24.9, RP11-382D8.5, RP11-566K19.12, RP11-586D19.1, RP11-903H12.5, RP5-1000K24.2, RSPH3, RUNX2, SAG, SAGE1, SCD5, SDR42E1, SEMA6B, SH2B1, SLC12A7, SLC19A3, SLC25A45, SLC30A4,
SLC44A3-AS1, SLC7A11, SLC7A7, SMPD1, SPACA9, STX1B, SULT1A4, SULT2A1, SUZ12P1, SYTL1, TAC3, TBC1D27P, TF, TIE1, TLCD3B, TMC5, TMC8, TMEM236, TMEM38A, TNFRSF25, TOGARAM2, TRIM22, TRIM41, TRIM6, TRIM72,
TRMT10B, TRMT9B, TSLIG3C, TSPAN5, TSPAN8, TTC39B, TTLL7, UAP1L1, USP32P2, VASH2, VWCE, ZBTB8B, ZC3H11D, ZC3H6, ZCWPW2, ZDHHC24, ZFP30, ZNF347, ZNF43, ZNF585B, ZNF595, ZNF716, ZNF724, ZNF813, ZNF844

Down-regulated or lower (250):
ABCB1, ACSM1, ACTL6A, AIG1, ALCAM, ALDH3A2, ALX1, ANKRD29, AP2S1, AP3S1, APLF, ARHGDIB, ARL15, ARL6, ARMCX5, ATP5F1EP2, BMS1P7, BRAP, C19orf33, C3orf52, CCN3, CD99, CDCA7L, CEBPG, CENPQ,
CFDP1, CHEK2, CHRNA9, CLNS1A, CNTNAP4, COX20P1, COX6B1, CRABP2, CRIP1, CT83, CTD-3138B18.4, DCAF4L2, DECR1, DEPDC1B, DHX29, DNAH14, DNAJA1P3, DNAJC19, DPM1, DUSP10, DUXAP8, DUXAP9, DYRK4, ECI2, EEF1AKMT2,
EEF1E1, EIF1AXP1, EIF3K, ELAPOR2, ENPEP, ESD, ETF1, ETNPPL, FAAH2, FAIM, FAM111B, FAM133DP, FANCL, FARS2, FBXO25, FER, FTL, FTLP3, FXR1, GCA, GEMIN7, GKN1, GPBP1, GPX8, GRAMD2B,
GTF2H2B, GTF2H2C_2, GTPBP8, HACL1, HBA1, HBA2, HBP1, HMGN3, HOOK1, HOXA5, HPRT1, HPSE, HSD17B12, HSPBAP1, IFT25, IL1RAP, KANK4, KIFAP3, KLHL24, KRABD4, LACTB2, LMO7, LPL, LRIF1, LRRC42,
LSM14A, LSM2, LSM6, LTV1, MAGEB2, MAPK8, MAPRE2, MBIP, MBNL3, MCCC1, MEIOB, MEST, METTL1, METTL26, MGAT4A, MILR1, MMP12, MOCS2, MRPL1, MRPS12, MRPS22, MTLN, NDUFA3, NDUFAF3, NDUFS4,
NEDD9, NEK11, NEO1, NEXN, NINJ2, NPM1P25, NQO2, NR2F2, ODAD2, OPA1, PALS1, PBDC1, PCGF6, PDCD10, PDCD2L, PDCD5, PDE9A, PGBD2, PIH1D1, POLR2H, POLR2I, PPDPFL, PPEF1, PRAME, PRSS23,
PSMD8, PSMG2, PTGES3L, PXYLP1, PYGO1, RAB9A, RAMACL, RASA2, RASSF9, RECK, RFC4, RGS2, RIOK2, RIOX2, RNMT, RP11-169K16.8, RP11-321N4.5, RP11-329A14.1, RP11-463D19.2, RP11-49K24.6, RP11-512M8.5, RP11-56B16.1, RP11-641D5.1, RPL18, RPP40,
RPS16, RPS5, RRAGB, RUVBL2, SAMTOR, SDR16C5, SELENOT, SERF1A, SERPINB6, SERPINI1, SETD9, SH3BGRL, SH3BGRL3, SIMC1, SLC16A4, SLC27A2, SLC35B3, SLC35G2, SLC36A4, SLC38A9, SLC5A5, SLC6A14, SLPI, SMARCA1, SMIM11B,
SMIM13, SMIM15, SNRNP48, SNX4, SPIN3, SPOCK1, SRFBP1, SYNCRIP, SYNJ2BP-COX16, TBCB, TCAM1P, TEX9, TFB2M, TGIF1, THOC7, TIPARP, TMEM147, TMEM14C, TOMM6, TPMTP1, TRAPPC11, TRAPPC2B, TRMT10C, TSEN15, TTPA,
TXNDC17, USH1C, VEPH1, VWA5A, ZBED11, ZC2HC1A, ZNF140, ZNF146, ZNF155, ZNF17, ZNF180, ZNF181, ZNF235, ZNF254, ZNF274, ZNF302, ZNF354A, ZNF429, ZNF460, ZNF473, ZNF480, ZNF565, ZNF717, ZNF780A, ZNF805
